Organism: Homo sapiens
Source: Enrichr library RummaGEO DrugPerturbations 2025
Set type: genes differentially expressed after treatment with a drug or compound
Resource: https://rummageo.com/

Up-regulated or higher (103):
- ADAMTS20 (ADAM metallopeptidase with thrombospondin type 1 motif 20)
- ADAR (adenosine deaminase RNA specific)
- AKAP10 (A-kinase anchoring protein 10)
- AMPH (amphiphysin)
- APOL1 (apolipoprotein L1)
- ASB5 (ankyrin repeat and SOCS box containing 5)
- BLZF1 (basic leucine zipper nuclear factor 1)
- BRIP1 (BRCA1 interacting DNA helicase 1)
- BRWD1 (bromodomain and WD repeat domain containing 1)
- BST2 (bone marrow stromal cell antigen 2)
- C1R (complement C1r)
- C1S (complement C1s)
- CAPRIN2 (caprin family member 2)
- CCDC9B (coiled-coil domain containing 9B)
- CDK18 (cyclin dependent kinase 18)
- CGB5 (chorionic gonadotropin subunit beta 5)
- CIMIP6 (ciliary microtubule inner protein 6)
- CMTR1 (cap methyltransferase 1)
- DCP1A (decapping mRNA 1A)
- DDX60 (DExD/H-box helicase 60)
- DDX60L (DExD/H-box 60 like)
- DENND5A (DENN domain containing 5A)
- EIF2AK2 (eukaryotic translation initiation factor 2 alpha kinase 2)
- ELF5 (E74 like ETS transcription factor 5)
- ELP3 (elongator acetyltransferase complex subunit 3)
- EPSTI1 (epithelial stromal interaction 1)
- ERAP1 (endoplasmic reticulum aminopeptidase 1)
- FIGN (fidgetin, microtubule severing factor)
- GBP1 (guanylate binding protein 1)
- GP2 (glycoprotein 2)
- GPR158 (G protein-coupled receptor 158)
- GTPBP1 (GTP binding protein 1)
- HLA-C (major histocompatibility complex, class I, C)
- HLA-DOB (major histocompatibility complex, class II, DO beta)
- HTR3C (5-hydroxytryptamine receptor 3C)
- IFI30 (IFI30 lysosomal thiol reductase)
- IFI35 (interferon induced protein 35)
- IFI44 (interferon induced protein 44)
- IFI6 (interferon alpha inducible protein 6)
- IFIT5 (interferon induced protein with tetratricopeptide repeats 5)
- IFNL2 (interferon lambda 2)
- IL24 (interleukin 24)
- ITPRIP (inositol 1,4,5-trisphosphate receptor interacting protein)
- KRTAP2-3 (keratin associated protein 2-3)
- LINGO3 (leucine rich repeat and Ig domain containing 3)
- MCFD2 (multiple coagulation factor deficiency 2, ER cargo receptor complex subunit)
- METAP2 (methionyl aminopeptidase 2)
- MICB (MHC class I polypeptide-related sequence B)
- MRM3 (mitochondrial rRNA methyltransferase 3)
- MTF2 (metal response element binding transcription factor 2)
- N4BP1 (NEDD4 binding protein 1)
- NMI (N-myc and STAT interactor)
- NUDCD1 (NudC domain containing 1)
- NVL (nuclear VCP like)
- PARP14 (poly(ADP-ribose) polymerase family member 14)
- PARP6 (poly(ADP-ribose) polymerase family member 6)
- PLAAT4 (phospholipase A and acyltransferase 4)
- PLSCR1 (phospholipid scramblase 1)
- PML (PML nuclear body scaffold)
- PMP22 (peripheral myelin protein 22)
- PNPT1 (polyribonucleotide nucleotidyltransferase 1)
- POLG2 (DNA polymerase gamma 2, accessory subunit)
- PPM1K (protein phosphatase, Mg2+/Mn2+ dependent 1K)
- PRIMPOL (primase and DNA directed polymerase)
- PRR3 (proline rich 3)
- PSMB8 (proteasome 20S subunit beta 8)
- PSMB9 (proteasome 20S subunit beta 9)
- PSME2 (proteasome activator subunit 2)
- RAET1L (retinoic acid early transcript 1L)
- S100A14 (S100 calcium binding protein A14)
- SAMD9L (sterile alpha motif domain containing 9 like)
- SAP130 (Sin3A associated protein 130)
- SCPEP1 (serine carboxypeptidase 1)
- SEC14L3 (SEC14 like lipid binding 3)
- SENP5 (SUMO specific peptidase 5)
- SLC15A3 (solute carrier family 15 member 3)
- SLC1A3 (solute carrier family 1 member 3)
- SLC25A28 (solute carrier family 25 member 28)
- SNX2 (sorting nexin 2)
- SPMAP1 (sperm microtubule associated protein 1)
- STAT1 (signal transducer and activator of transcription 1)
- SULT1C4 (sulfotransferase family 1C member 4)
- SUPT7L (SPT7 like, STAGA complex subunit gamma)
- THEMIS2 (thymocyte selection associated family member 2)
- TLR3 (toll like receptor 3)
- TRANK1 (tetratricopeptide repeat and ankyrin repeat containing 1)
- TRIM25 (tripartite motif containing 25)
- TRIM38 (tripartite motif containing 38)
- TRIM5 (tripartite motif containing 5)
- TSLIG1 (tRNA splicing ligase complex subunit 1)
- UBR5 (ubiquitin protein ligase E3 component n-recognin 5)
- UBXN10 (UBX domain protein 10)
- USF1 (upstream transcription factor 1)
- USP18 (ubiquitin specific peptidase 18)
- USP28 (ubiquitin specific peptidase 28)
- USP47 (ubiquitin specific peptidase 47)
- XPO5 (exportin 5)
- ZCCHC4 (zinc finger CCHC-type containing 4)
- ZMYND8 (zinc finger MYND-type containing 8)
- ZNF451 (zinc finger protein 451)
- ZNF610 (zinc finger protein 610)
- ZNF804A (zinc finger protein 804A)
- ZZEF1 (zinc finger ZZ-type and EF-hand domain containing 1)

Down-regulated or lower (62):
- FGF13 (fibroblast growth factor 13)
- TSPYL1 (TSPY like 1)
- NDUFA1 (NADH:ubiquinone oxidoreductase subunit A1)
- NSDHL (NAD(P) dependent 3-beta-hydroxysteroid dehydrogenase NSDHL)
- PCNX4 (pecanex 4)
- SLC25A3 (solute carrier family 25 member 3)
- OCEL1 (occludin/ELL domain containing 1)
- MAGED2 (MAGE family member D2)
- H3-3B (H3.3 histone B)
- GOLGA6L7 (golgin A6 family like 7)
- SLC71A2 (solute carrier family 71 member 2)
- SLC39A10 (solute carrier family 39 member 10)
- PIK3R2 (phosphoinositide-3-kinase regulatory subunit 2)
- RAB10 (RAB10, member RAS oncogene family)
- ENO1 (enolase 1)
- PALM3 (paralemmin 3)
- SOX4 (SRY-box transcription factor 4)
- TRMT112 (tRNA methyltransferase activator subunit 11-2)
- VCP (valosin containing protein)
- HNRNPM (heterogeneous nuclear ribonucleoprotein M)
- RNF103-CHMP3 (RNF103-CHMP3 readthrough)
- NQO2 (N-ribosyldihydronicotinamide:quinone dehydrogenase 2)
- SOCS4 (suppressor of cytokine signaling 4)
- LEPROT (leptin receptor overlapping transcript)
- FIS1 (fission, mitochondrial 1)
- PGBDF (plakoglobin binding and degradation factor)
- COX7C (cytochrome c oxidase subunit 7C)
- PDZD8 (PDZ domain containing 8)
- IDI1 (isopentenyl-diphosphate delta isomerase 1)
- NDUFB2 (NADH:ubiquinone oxidoreductase subunit B2)
- CHORDC1 (cysteine and histidine rich domain containing 1)
- ABCB5 (ATP binding cassette subfamily B member 5)
- SERINC3 (serine incorporator 3)
- CRB3 (crumbs cell polarity complex component 3)
- RTN4RL1 (reticulon 4 receptor like 1)
- SLC5A10 (solute carrier family 5 member 10)
- CCER2 (coiled-coil glutamate rich protein 2)
- EIF4G2 (eukaryotic translation initiation factor 4 gamma 2)
- RAB2A (RAB2A, member RAS oncogene family)
- CARD16 (caspase recruitment domain family member 16)
- FAABTP (fatty acid amide binding transmembrane protein)
- GPX7 (glutathione peroxidase 7)
- DHCR24 (24-dehydrocholesterol reductase)
- HDGFL1 (HDGF like 1)
- TMEM168 (transmembrane protein 168)
- CSRP1 (cysteine and glycine rich protein 1)
- CD46 (CD46 molecule)
- RNASE4 (ribonuclease A family member 4)
- FDFT1 (farnesyl-diphosphate farnesyltransferase 1)
- ZMAT3 (zinc finger matrin-type 3)
- ATPSCKMT (ATP synthase c subunit lysine N-methyltransferase)
- CETN2 (centrin 2)
- USP22 (ubiquitin specific peptidase 22)
- FPR3 (formyl peptide receptor 3)
- FCN3 (ficolin 3)
- TMEM191B (transmembrane protein 191B)
- ENSA (endosulfine alpha)
- ST18 (ST18 C2H2C-type zinc finger transcription factor)
- OLFML1 (olfactomedin like 1)
- SOAT2 (sterol O-acyltransferase 2)
- SCD (stearoyl-CoA desaturase)
- DEXI (Dexi homolog)

Gene list: GSE111247 14 V 13 TEMOZOLOMIDE HUMAN
Study: GSE111247
